Epirubicin (hydrochloride)_SW48
Homo sapiens, Harmonizome dataset Tahoe Therapeutics Tahoe 100M Perturbation Atlas

Epirubicin (hydrochloride) perturbation in SW48 cell line (Tahoe Therapeutics)

Set type: drug perturbation
Association: gene-drug perturbation associations by differential expression of gene following drug perturbation
Measurement: gene expression by RNA-seq

Increased expression (100):
RPS2, POLR2A, EEF1A1, HSPA8, RPS6, RPL4, RPS12, RPS19, RPL13A, FLNA, RPL26, MDM2, FTH1, RPL36, RPS3, GDF15, SLC5A3, RPS27, RPS17, LAMB3, RPLP2, RPL30, TNIP1, DDB2, RPL32,
ARID4B, CDPF1, TMF1, RPL37A, EPHA4, KDM6A, EIF4H, HIVEP2, RPS8, XPC, MIDEAS, ATOSA, BAZ1A, RPL37, SRRM2, PGAM4, ANKZF1, ARID4A, LENG8, TMSB4X, RPS10, ARFGEF2, TMA7, MAP7D2, HSPG2,
POLH, RSRP1, ABHD3, MAP2K1, PTPRF, BHLHE40, TRIP10, ARFGAP1, RPL21, RPS29, VIM, ZNF451, ATN1, PPP1R15A, NTN1, HADHA, NPLOC4, POFUT4, GOLT1B, KDM4B, SERPINE1, EPB41L2, SMAP2, SCYL2, PPME1,
GOLGA2, NAT10, SEC61G, BRD4, TNFRSF10A, ERP44, CARS1, SELENOI, SF1, NFE2L1, CPNE7, AGAP3, ERGIC3, LPCAT4, GADD45B, DHFR, TIAL1, FXYD5, ABCA12, UFD1, GRHL3, ASCC3, TIGAR, SLCO4A1, GPS2

Decreased expression (100):
- CD36 (CD36 molecule (CD36 blood group))
- PTMA (prothymosin alpha)
- CD55 (CD55 molecule (Cromer blood group))
- HSPA5 (heat shock protein family A (Hsp70) member 5)
- IMMP2L (inner mitochondrial membrane peptidase subunit 2)
- HSP90AA1 (heat shock protein 90 alpha family class A member 1)
- RAD51B (RAD51 paralog B)
- EGFR (epidermal growth factor receptor)
- IER3 (immediate early response 3)
- HSP90B1 (heat shock protein 90 beta family member 1)
- PHLDA1 (pleckstrin homology like domain family A member 1)
- EZR (ezrin)
- GPRC5A (G protein-coupled receptor class C group 5 member A)
- FHIT (fragile histidine triad diadenosine triphosphatase)
- SERPINB1 (serpin family B member 1)
- ACTG1 (actin gamma 1)
- ATXN1 (ataxin 1)
- ANXA1 (annexin A1)
- PABPC1 (poly(A) binding protein cytoplasmic 1)
- HMGA2 (high mobility group AT-hook 2)
- LDHA (lactate dehydrogenase A)
- HSPD1 (heat shock protein family D (Hsp60) member 1)
- ERO1A (endoplasmic reticulum oxidoreductase 1 alpha)
- CCSER1 (coiled-coil serine rich protein 1)
- BIRC3 (baculoviral IAP repeat containing 3)
- SLC2A1 (solute carrier family 2 member 1)
- ZFP36L1 (ZFP36 like 1 zinc finger CCCH-type)
- HNRNPA2B1 (heterogeneous nuclear ribonucleoprotein A2/B1)
- SNX9 (sorting nexin 9)
- GPHN (gephyrin)
- ANXA2 (annexin A2)
- PARD3 (par-3 family cell polarity regulator)
- HILPDA (hypoxia inducible lipid droplet associated)
- P4HA1 (prolyl 4-hydroxylase subunit alpha 1)
- FERMT1 (FERM domain containing kindlin 1)
- NAALADL2 (N-acetylated alpha-linked acidic dipeptidase like 2)
- OXR1 (oxidation resistance 1)
- TMSB10 (thymosin beta 10)
- PRKDC (protein kinase, DNA-activated, catalytic subunit)
- SYNE2 (spectrin repeat containing nuclear envelope protein 2)
- YWHAZ (tyrosine 3-monooxygenase/tryptophan 5-monooxygenase activation protein zeta)
- HDAC2 (histone deacetylase 2)
- LMO7 (LIM domain 7)
- CUX1 (cut like homeobox 1)
- HSPA9 (heat shock protein family A (Hsp70) member 9)
- NR4A2 (nuclear receptor subfamily 4 group A member 2)
- FAT1 (FAT atypical cadherin 1)
- RBPJ (recombination signal binding protein for immunoglobulin kappa J region)
- HNRNPU (heterogeneous nuclear ribonucleoprotein U)
- CLTC (clathrin heavy chain)
- CPOX (coproporphyrinogen oxidase)
- ACTN4 (actinin alpha 4)
- ZNF292 (zinc finger protein 292)
- FOSL1 (FOS like 1, AP-1 transcription factor subunit)
- HSP90AB1 (heat shock protein 90 alpha family class B member 1)
- PHF14 (PHD finger protein 14)
- PPFIBP1 (PPFIB scaffold protein 1)
- RCOR1 (REST corepressor 1)
- CENPF (centromere protein F)
- TBL1XR1 (TBL1X/Y related 1)
- SMYD3 (SET and MYND domain containing 3)
- KITLG (KIT ligand)
- ECT2 (epithelial cell transforming 2)
- PTPN12 (protein tyrosine phosphatase non-receptor type 12)
- GAPDH (glyceraldehyde-3-phosphate dehydrogenase)
- MKI67 (marker of proliferation Ki-67)
- TPM4 (tropomyosin 4)
- TXNIP (thioredoxin interacting protein)
- TMEM123 (transmembrane protein 123)
- RBM25 (RNA binding motif protein 25)
- RPL35A (ribosomal protein L35a)
- VTI1A (vesicle transport through interaction with t-SNAREs 1A)
- SLC12A2 (solute carrier family 12 member 2)
- MBNL1 (muscleblind like splicing regulator 1)
- TOP2A (DNA topoisomerase II alpha)
- AKAP13 (A-kinase anchoring protein 13)
- DIAPH2 (diaphanous related formin 2)
- DOCK5 (dedicator of cytokinesis 5)
- LRBA (LPS responsive beige-like anchor protein)
- USP3 (ubiquitin specific peptidase 3)
- ITPKC (inositol-trisphosphate 3-kinase C)
- PUM2 (pumilio RNA binding family member 2)
- MARK3 (microtubule affinity regulating kinase 3)
- IARS1 (isoleucyl-tRNA synthetase 1)
- ANKRD28 (ankyrin repeat domain 28)
- AGAP1 (ArfGAP with GTPase domain, ankyrin repeat and PH domain 1)
- CCT6A (chaperonin containing TCP1 subunit 6A)
- OSBPL10 (oxysterol binding protein like 10)
- CTDSPL (CTD small phosphatase like)
- ITGB1 (integrin subunit beta 1)
- DEK (DEK proto-oncogene)
- PDE4B (phosphodiesterase 4B)
- KPNB1 (karyopherin subunit beta 1)
- MAP4K5 (mitogen-activated protein kinase kinase kinase kinase 5)
- FAM3C (FAM3 metabolism regulating signaling molecule C)
- PDIA3 (protein disulfide isomerase family A member 3)
- RPL23 (ribosomal protein L23)
- RERE (arginine-glutamic acid dipeptide repeats)
- LPP (LIM domain containing preferred translocation partner in lipoma)
- VCL (vinculin)
